Organism: Homo sapiens
Source: Harmonizome dataset Carcinogenome Chemical Perturbation Carcinogenicity Signatures
Set type: small molecule perturbation
Association: gene-small molecule perturbation associations by differential expression of gene following small molecule perturbation
Measurement: gene expression by L1000 assay

Increased expression (23):
- CHN1 (chimerin 1)
- CARMIL1 (capping protein regulator and myosin 1 linker 1)
- PACSIN3 (protein kinase C and casein kinase substrate in neurons 3)
- GPER1 (G protein-coupled estrogen receptor 1)
- KIF14 (kinesin family member 14)
- RRS1 (regulator of ribosome synthesis 1)
- PPARG (peroxisome proliferator activated receptor gamma)
- E2F2 (E2F transcription factor 2)
- P4HTM (prolyl 4-hydroxylase, transmembrane)
- RFNG (RFNG O-fucosylpeptide 3-beta-N-acetylglucosaminyltransferase)
- CCNA1 (cyclin A1)
- CXCL2 (C-X-C motif chemokine ligand 2)
- STIMATE (STIM activating enhancer)
- SSBP2 (single stranded DNA binding protein 2)
- EVL (Enah/Vasp-like)
- ZBTB35 (zinc finger and BTB domain containing 35)
- TGFBR2 (transforming growth factor beta receptor 2)
- FKBP14 (FKBP prolyl isomerase 14)
- INPP4B (inositol polyphosphate-4-phosphatase type II B)
- TBPL1 (TATA-box binding protein like 1)
- PPP1R13B (protein phosphatase 1 regulatory subunit 13B)
- UBR7 (ubiquitin protein ligase E3 component n-recognin 7)
- GATA3 (GATA binding protein 3)

Decreased expression (23):
- CASP7 (caspase 7)
- PCNA (proliferating cell nuclear antigen)
- TLR4 (toll like receptor 4)
- IARS2 (isoleucyl-tRNA synthetase 2, mitochondrial)
- NT5DC2 (5'-nucleotidase domain containing 2)
- CDC20 (cell division cycle 20)
- TLCD3A (TLC domain containing 3A)
- SLC35F2 (solute carrier family 35 member F2)
- LRPAP1 (LDL receptor related protein associated protein 1)
- ZNF586 (zinc finger protein 586)
- PPP2R5E (protein phosphatase 2 regulatory subunit B'epsilon)
- VAT1 (vesicle amine transport 1)
- COG2 (component of oligomeric golgi complex 2)
- LDHD (lactate dehydrogenase D)
- TOMM70 (translocase of outer mitochondrial membrane 70)
- PSMD10 (proteasome 26S subunit, non-ATPase 10)
- RPIA (ribose 5-phosphate isomerase A)
- AZGP1 (alpha-2-glycoprotein 1, zinc-binding)
- HLA-DMA (major histocompatibility complex, class II, DM alpha)
- UBE3C (ubiquitin protein ligase E3C)
- ZNF552 (zinc finger protein 552)
- SLC5A6 (solute carrier family 5 member 6)
- ICAM3 (intercellular adhesion molecule 3)

Gene list: CRCGN014_HEPG2_3H:H06
sodium-nitrite 41.0 um perturbation at 3 h in HEPG2 (Carcinogenome)
